Roxithromycin
Homo sapiens, Enrichr library LINCS L1000 Chem Pert Consensus Sigs

Set type: genes differentially expressed after treatment with a drug or compound
Resource: https://maayanlab.cloud/sigcom-lincs/#/Download

Up-regulated or higher (247):
PRIM1, DHDDS, APOBEC3B, TFRC, CEP170, EPS8, IKBKE, CHD7, ZNF124, PCNA, MAMLD1, ESPL1, EIF3G, EIF2S3, PPARG, PPOX, ADIPOQ, GMPR, ST18, CNTNAP2, CEACAM7, TESK1, PIP, CDH17, DSE,
SELENBP1, NEFH, JADE2, MMP2, SATB2, EIF5B, MPO, FGL2, NETO2, NLGN4X, PSMC3, LGALS3BP, IL11, CRH, ARPC1A, PUF60, HMGB3, STEAP3, CARTPT, ACLY, RANBP1, SLC6A8, MAGEA3, ENPP2, CRK,
PFKFB3, EEF1D, RRS1, RAP2B, HBD, CCNG2, SEMA3C, FBL, WTAP, DEFA6, MAGEB2, BSG, MICU2, FBXL12, CHMP4A, PPP3CA, ZNF532, PDE4A, EIF5A, LIF, SEMA4C, ID1, REG1B, PMP22, PMEPA1,
TYMS, EIF3H, WT1, FKBP4, PCSK1, IRF8, PRDX2, MNDA, PTGDS, RTN1, PLK1, MRTO4, GNA11, TGFBI, PON3, GALNT7, SNRPD3, STAP1, UCP2, AHSP, AKR1B1, MEP1A, CYP4B1, SYT1, LYZ,
SHROOM2, TXNDC9, HMBS, HAT1, SNRPB, FABP6, FEZ1, ARFGEF1, TMEM158, CDC45, ADCY1, CXCL13, PDIA4, MCM7, HIC2, PRKAR2B, CDCA4, AURKB, MS4A1, ADIRF, LMNB2, GPRC5A, AGT, ARNT2, GINS2,
TNC, TBL1X, TIMP1, PANK2, PUM3, NLRP2, SERPINI1, FAM13A, ALOX5, SLC26A3, TENT4A, KRT20, BIK, IFRD2, LAP3, PKM, TRPA1, RBM3, CD38, CEACAM5, POLG2, DHCR24, CTSZ, FA2H, FARSA,
CA2, MUC2, PSMD12, ASPH, TFF1, CXCL9, PLAAT4, GNG4, FST, CX3CR1, SLC4A1, CCL19, PDGFD, TRIB3, GRIA2, INPP5A, CFD, SNAP25, DACH1, TOX3, NTS, NR3C1, TBL1XR1, SPEN, POU2AF1,
NR4A2, JCHAIN, TGFA, CEMIP, AXL, FZD2, CDC20, TFPI2, LXN, MS4A3, CNN3, ITGA6, HSPA6, EPHB2, MICAL2, SLC27A2, SLC30A1, MRPS28, DEFA5, CRYM, IL7R, SLC7A11, GPD1L, MDFIC, EREG,
EVI2A, SNRNP40, ADORA2B, AQP3, HNRNPM, IGFBP2, DBI, GNG11, GPAA1, CCR2, CHGB, HLA-DQB1, GNA15, AMIGO2, HSPA8, MAGEA6, ORC1, AKR1C2, TCL1A, ELANE, ODC1, C3, HOXD1, NPTX1, RRM2,
PLA2G4A, CHN1, PSAP, ABCC5, CD200, FGFR2, DLX2, PRR15L, RHOBTB3, LGALS3, CPB1, INAVA, PLAAT3, LBH, PLAC8, PSMC6, GPA33, FUT8, INHBA, AGR2, KCNS3, ABHD3

Down-regulated or lower (249):
ANXA3, PI3, EPCAM, SERPINA3, MPZL2, GAS1, HTR2B, STON1, KRT14, CSDE1, FGR, KRT17, STAB1, KRT6B, KRCC1, IGFBP4, TJP2, NAV2, KLF9, PROM1, TACSTD2, SPP1, RHOB, DYSF, S100A2,
PALMD, PEBP1, DAPK1, MYL12B, FABP7, MECOM, CPM, NIT2, DLK1, TMEM45A, ADAM8, EXPH5, ITGB1BP1, DDR2, FAM8A1, DSG3, TARBP1, SERPINB5, APOC2, IQGAP2, CTSV, CSTB, FXYD6, ABAT, CCN1,
CLIC3, CIB1, PEG10, SYNM, CFI, SH3BGR, ABLIM1, AQP9, PALLD, GUCY1A1, MFAP3L, TDO2, GSTA4, ATF3, TRPV2, SPRY1, MREG, DSP, PPP1R13L, GOLGA8H, TXNIP, PLPP3, BEX1, CDKN1B, SORBS2,
STC2, ANO1, STK38, HMOX1, KLK10, CSRP2, MCTP1, FOSL2, GRAMD1C, IL2RG, GNAS, ANXA6, DUSP1, USP9Y, RPS4Y1, ATP10D, GPM6B, S100A7, KLF10, PERP, F12, DDX3Y, TSPYL5, SELE, PPL,
PCSK1N, F5, RAB23, LDB2, IFI27, AHCYL1, PRKCH, BCL2A1, MAGT1, PTX3, MANSC1, ADGRF5, RABGAP1, ZFP36, ACTA2, GSTM3, SLC2A10, KRT5, RANBP9, ZNF32, TP53I3, RPL39L, GABRP, PEG3, ICAM2,
KRT16, CAPN6, ATP2B4, MYLK, TRPS1, MAOB, CHI3L2, SERPINB4, CD34, PLOD2, CX3CL1, GASK1B, MEIS1, PFKL, RAB25, SLPI, ARHGAP29, ARG1, MXRA5, ALB, ATP1A1, EMP1, FNBP1, HSPA2, POLR2L,
A2M, FHL1, BEX3, CHI3L1, DIO1, BCHE, PDE4DIP, ITGAM, CHST15, FAM107A, LCP1, TIE1, NPIPB3, CLEC11A, HTRA1, AHI1, NFATC3, CAMLG, MICALL1, GPX7, SLC1A1, ABHD4, SLC5A6, COL9A2, IL6ST,
ANXA10, EIF1AY, MYO6, RBP1, PODXL, PTTG1IP, NEBL, ITPR1, RHOC, LCP2, ABCG1, PAPSS2, ASCL1, PILRB, OXTR, FN1, CALD1, C5AR1, KDM5D, CTSD, CDKN2A, CEP57, KRT6A, GPX3, FRMD4B,
ISLR, DAAM1, FAM162A, DMD, MLF1, RCAN1, KIAA0753, SPINK2, TIMP3, CD93, KLF6, NBEAL2, TYRP1, COX7A1, FLNA, MGP, ASAP2, IL1RN, CRABP2, LY6D, TRAPPC3, CA9, RGS4, BBOX1, RC3H2,
CDKN1A, PLOD1, COXFA4L2, ORM1, HOXC10, FLG, BDH2, VNN1, EFNB2, ARMCX1, HOPX, COL4A3, NPR3, STK10, COG7, TREM1, APOLD1, MAP2K5, HIPK1, DSG1, SERPINB3, UGCG, PCOLCE2, PER1
